Organism: Mus musculus
Source: Enrichr library TF Perturbations Followed by Expression
Set type: genes differentially expressed after knockdown, knockout, mutation or overexpression of the named gene
Resource: http://www.ncbi.nlm.nih.gov/geo/

Up-regulated or higher (312):
Abcd2, Abhd1, Acacb, Ackr1, Acot4, Adam10, Adap2, Adat2, Adhfe1, Adi1, Afm, Agl, Ahctf1, Aif1, Akr1d1, Aldh1b1, Alox5ap, Amdhd1, Ankrd44, Ap4m1, Apcs, Apoa4, Aqp8, Arap2, Arhgap24,
Arhgap5, Arhgap6, Arhgef18, Asic5, Atm, Atp11a, Avpr1a, B3galnt1, Bche, Bckdhb, Bclaf1, Bmal1, Camk1d, Cavin2, Ccdc80, Ccl5, Ccna2, Ccnb2, Ccnd1, Cd207, Cd52, Cd68, Cda, Cdc50a, Cdh1,
Cdh2, Cdk1, Cdt1, Celsr1, Cenpa, Cetn2, Cfap20, Cfh, Chac2, Chka, Cited2, Clasp2, Clec1b, Clpx, Cmtm8, Col15a1, Col1a2, Col3a1, Cox18, Cox6b2, Cptp, Crtap, Csrp1, Ctsa, Ctsc,
Ctse, Ctsf, Cxcl12, Cyb561, Cyba, Cybb, CYP2G1P, Cyp7a1, Dag1, Dapk1, Ddc, Ddit4, Dennd2b, Derl3, Dhcr7, Dhfr, Dhrs3, Dsp, Dusp14, Ebpl, Egr1, Ehd3, Elovl5, Emc10, Enpep,
Enpp1, Eva1a, Evi2a, Fabp5, Fam107b, Fam89a, Fkbp5, Flvcr2, Fmo3, Fut8, Gabrb1, Gas2, Gas6, Gbe1, Gbp3, Gbp7, Gclc, Rgs16, Gldc, Gnb1, Gprasp1, Grk5, Hacl1, Hexb, Hgfac,
Hmgb2, Homer2, Hsd17b6, Hsd3b2, Htatip2, Hyal1, Hycc1, Iah1, Ido2, Ifi44, Ifi44l, Ifitm1, Igfals, Igfbp1, Igfbp2, Il18bp, Insig2, Isyna1, Itgb2, Kdm2b, Klf10, L3hypdh, Laptm4b, Lcn2, Leap2,
Lgals3, Lgals3bp, Lgals4, Lig1, Lipa, Lmo2, Lnx1, Lnx2, Lrrc40, Lum, Ly86, Lyplal1, Lyrm2, Map2k6, Gck, Marco, Mki67, Mmd2, Mmp14, Mocs1, Mospd2, Mst1, Mta1, N4bp2l1, Nav2,
Nckap1l, Ndrg1, Net1, Nfil3, Niban2, Nnt, NR1I4, Nsdhl, Nt5c3, Nt5e, Ntf3, Nucb2, Nudt16, Nup160, Nup210, Orm2, Oser1, Osgin1, Pacrgl, Paip2, Pam, Papss1, Pdgfc, Pdk1, Pdk4,
Pdzrn3, Pex11a, Pik3ca, Pkm, Plac8, Plin5, Pm20d1, Pnkp, Poldip3, Pop4, Prg4, Prlr, Cap1, Prtn3, Prxl2b, Prxl2c, Pter, Ptgr1, Ptgs1, Ptprc, Qpct, Rab30, Rab3ip, Rac2, Rassf5,
Rbp1, Rcan2, Rcsd1, Retsat, Rev1, Rgs5, Rhod, Rhoj, Rnf103, Rpl17, Rrm2, Rtn4, Rusc2, S100a8, S1pr5, SAA3P, Sae1, Sall1, Sbk1, Cd36, Scpep1, Sdc1, Sdc4, Sdf2l1, Sec14l4,
Serpina6, Spp1, Sh3bgrl2, Shisa5, Ski, Slc13a3, Slc16a1, Slc16a7, Slc26a1, Slc39a8, Slc3a1, Slc45a3, Slc46a3, Smoc1, Snhg5, Snhg6, Socs2, Sod3, Xdh, Sparc, Spsb4, Stat5a, Stmn1, Tab2, Tceal8,
Me1, Tenm3, Tent5c, Tfam, Tfb2m, Tfcp2, Tff3, Tgfbi, Themis2, Tk1, Tm6sf2, Tmem150a, Tmem176a, Tmem37, Tmem98, Tmsb4x, Tnfaip2, Tox, Trim2, Tspan12, Tstd1, Tuba1b, U2surp, Ubc, Ube2c,
Ube2r2, Vegfb, Vnn1, Vnn3, Vsig4, Wasf2, Wdr62, Wrnip1, Zc3h18, ZNF292, Zng1, Zranb2

Down-regulated or lower (182):
Aadac, Aadat, Abcb10, Abcc2, Abcc3, Ackr4, Acyp2, Ada, Ago2, Agrp, Alas1, Alas2, Amy1, Ankrd33b, Arhgef10, Arpc5, Asns, Atf6, Atox1, Atraid, Bcl3, Bid, Bik, Bpnt1, C6,
Cadm4, Cd300ld, Cdk2ap2, Cela1, Clta, Cmya5, Comt, Creld2, Crygn, Csad, Cxcl1, Cyp7b1, Cyth1, Daglb, Dbp, Dct, Dctn3, Dgka, Echdc2, Elovl3, Emilin3, Ephx2, Etfbkmt, Fabp2, Farp1,
Fbxo2, Fgf21, Fhl3, Gabrb2, Gadd45g, Gas5, Gdf15, Glo1, Glyctk, Gmppb, Gnat1, Gnmt, Got1, Gpcpd1, Gsta1, Gsta2, Gsta4, Gstm2, Gstm3, Gys2, H2bc27, Habp4, Hamp, Hprt1, Hsd17b13,
Hspa5, Hsph1, HTR5BP, Ifi209, Ifrd2, Ihh, Il1r1, Inhbe, Irak4, Junb, Kcnk5, Klf2, Kmo, Ldb3, Lhx5, Lrrfip2, Ltbp4, Fez1, Mafb, Map7d1, Mcm10, Mettl23, Mgmt, Mif4gd, Mlh1,
Mme, Moxd1, Mrps31, Mtmr7, Myo7b, Nat8, Nit1, Nme6, Noct, Npr2, Nr1d1, Nr1i3, Nrg4, Ntng2, Obp2a, Omd, Onecut1, Parp3, Pdcd1, Pde4b, Pi4k2a, Pikfyve, Plekhb1, Plekhb2, Plk3,
Ppara, Ppm1m, Ppp1r10, Ptp4a1, Pttg1, Rapgef4, Rasal2, Rasgrf2, Rnd3, Rsph9, S100g, Sardh, Sds, Sec13, Sec23b, Sec24d, Sel1l3, Selenbp1, Serpina12, Serpine2, Sftpb, Slc15a4, Slc1a2, Slc25a25, Slc25a51,
Slc30a5, Slc30a7, Slc38a2, Slc41a1, Snhg11, Socs3, Sorbs3, Srm, Sstr2, Stard4, Stbd1, Steap4, Stip1, Stk25, Sucnr1, Susd4, Sytl1, Tbcel, Tbrg1, Tcea3, Tfap2b, Tgds, Thrsp, Tifa, Tmem121,
Tmem19, Tns2, Tpmt, Tspan32, Unc13b, Usp2, Zfp30

Set: NR1I3 KO MOUSE GSE40120 CREEDSID GENE 3054
Study: GSE40120
